# Chlorinated Retardants Tris Phosphate GSE109463 2

Organism: Homo sapiens
Source: Enrichr library RNAseq Automatic GEO Signatures Human
Set type: genes differentially expressed between conditions of a GEO RNA-seq study

Up-regulated or higher (250):
ACSL3, ADH4, AFAP1, AGXT, AHCY, AIMP1, AKAP7, AKNA, ALDH6A1, ANKEF1, AOX1, APEX1, APOC1, APOM, ARHGEF40, ASNS, BEAN1, BIVM-ERCC5, BTF3L4, BUD31, C5, C5AR1, CACNA2D4, CAMSAP2, CARD10,
CAVIN2, CBLB, CBS, CBX5, CCNB1IP1, CCPG1, CCR6, CD55, CDCA7, CEBPG, CEP57, CFAP97, CHCHD10, CHN2, CLGN, COA8, COMMD7, CPE, CPVL, CSGALNACT1, CSTB, CTD-2369P2.12, CTH, CYP19A1, CYP2S1,
DDIT4, DHFR2, DHRS3, DHTKD1, DIPK1C, DNAJB9, DPY19L4, ECM1, EIF1, EIF3D, EIF3E, EIF5, EMP2, ENAH, ENPP1, EPO, ERN1, ESD, EVA1A, F7, FABP2, FAM107B, FAM161A, FAM217B, FAM227B,
FAM43A, FHIT, FHL2, GCFC2, GDI2, GNPNAT1, GPALPP1, GPCPD1, GPRC5A, HAL, HDAC11, HGSNAT, HHEX, HOMEZ, HSPA13, IDS, IFNGR1, IGFBP1, IGFBP4, IL1RN, IL4R, IL6R, ITGA2, ITPRIPL2, JDP2,
KCMF1, KCNMB3, KLHL23, KNG1, KYAT3, LARP6, LGALS3, LONRF1, LOX, LOXL4, LRRC3, MACROH2A2, MANF, MAOA, MAPK8IP2, MATN3, MBTPS2, METTL9, MFNG, MIA2, MISP, MIXL1, MKRN1, MMP2, MSH3,
MTHFD1L, MTHFD2, MYO10, NAP1L1, NAV2, NBPF1, NCOA7, NGFR, NGRN, NHLRC3, NIFK, NIN, NKAP, NKIRAS2, NMRAL1, NREP, NT5DC1, NUDT21, ORM1, PAGR1, PAK1IP1, PALD1, PALM2AKAP2, PAX6, PCK2,
PDE9A, PDGFB, PDLIM2, PEX2, PHYH, PLAC8, PLCB1, PLEKHA2, PNPO, POLR1D, POLR1E, POLR1H, PPCS, PPP1R11, PPP1R15A, PPP1R3C, PRNP, PROSER2, PSIP1, PTER, PTP4A3, PTPRN2, PWWP2A, RAB3A, RALA,
RAP1GAP2, RAPGEF1, RBM3, RGS10, RIN2, RMND1, RP11-613M10.8, RP11-80H18.3, RPL12P16, RPL22L1, RPL24, RPL35A, RPL36, RPL39, RPL3P4, RPL9P8, RPLP1, RPS25, RPS3A, RPS8, RSL1D1, S100P, SARS1, SCAPER, SCCPDH,
SDC4, SDSL, SEMA3G, SERPINC1, SGK3, SH3D19, SH3GLB1, SH3KBP1, SH3RF1, SH3YL1, SLC16A6, SLC22A15, SLC2A14, SLC7A2, SMAP1, SMG1P5, SMIM14, SNHG32, SOAT2, SORBS2, SOWAHC, SRCIN1, STX18, SUMF2, SYPL1,
TARS1, TAT, TATDN1, TCEA1, THAP12, TIMM9, TLE1, TMC7, TMEM141, TMEM59L, TMPRSS3, TOMM20, TSPAN10, TTC12, UFM1, USP13, VDAC2, VSIR, ZC2HC1A, ZFAND1, ZHX2, ZNF25, ZNF268, ZNF92, ZNHIT3

Down-regulated or lower (250):
AC024560.3, ACAP3, ACE2, ACSM2A, AFF1, AKR1B1, ALDH1A1, ANK2, ANKRD36, AOC2, AP1G2, ARAP1, ARFGAP1, ARHGEF11, ARHGEF16, ARMCX6, ASH1L, ASIC1, ATP11A, ATP1B1, ATRX, BAMBI, BANP, BCL6, BEND3P3,
BPIFB1, BTN3A3, C7, CABIN1, CAPRIN2, CCDC9B, CCNL2, CD74, CDH16, CDKN1A, CEMIP2, CHAD, CHKB, CHORDC1, CLCN6, CLMN, CLPTM1, CNNM1, CNPY4, COL27A1, COL4A5, COQ8A, CORO1C, CPSF1, CREB3L3,
CSRP1, CTD-2514C3.1, CYP21A2, CYP3A43, D2HGDH, DDB2, DDX39A, DDX3Y, DEPDC7, DGAT1, DRAM1, DTYMK, DUSP10, DXO, EDA2R, EGFR, EGR1, ELF5, EPHX1, ERBB2, ETNPPL, FAM193B, FAM20A, FAM53C, FANCA,
FASTK, FAT1, FBXO44, FCGBP, FDXR, FGF17, FHOD1, FLCN, FNBP4, FRMD3, FXYD2, GABRE, GCN1, GDNF, GFI1, GLA, GLP2R, GNAI2, GPX2, GRB7, HCFC1, HERC2P2, HERC2P3, HHLA1, HID1,
HIF1A, HPX, HSD11B2, HSD3B7, HSF4, HSPA1A, HSPH1, HYLS1, IER5, IFI30, IGF1R, IL17RB, IL1R1, INCENP, ISYNA1, JADE2, KDM5C, KDM6A, KHDC4, KIF20A, L3HYPDH, LAMA5, LAMB2, LCAT, LENG8,
LPIN3, LSMEM1, MAPK8IP3, MBOAT4, MCEE, MERTK, METTL4, MKLN1, MR1, MRNIP, MROH1, MT1G, MTA2, MTRFR, MXD4, MYO18A, MYO9B, NAPB, NFKBIA, NFKBIZ, NLRC5, NPNT, NT5DC2, NXF1, ODAM,
OGT, OTX1, PARP14, PCGF3, PCNT, PCSK7, PCSK9, PDE4C, PGC, PI4KAP2, PIDD1, PIWIL2, PLA2G2A, PLCXD1, PLPP3, PLXNA3, PLXNB1, PNPLA6, POLG, POU5F1, PPAN-P2RY11, PPM1K, PSMD11, RAB17, RAB31,
RARRES2, RBBP6, RFX5, RGS2, RHBDF1, RHOBTB1, RP11-162P23.2, RP11-404G16.2, RP11-443P15.2, RP11-468E2.1, RP11-745O10.4, RP11-762I7.5, RP11-864I4.1, RP11-949J7.8, RP11-958N24.2, RTEL1, SCHIP1, SGK1, SGSM3, SIRT7, SLC12A4, SLC17A9, SLC22A23, SLC38A5, SLC4A11,
SLC5A3, SLC6A12, SLC7A6, SNAPC4, SNRNP70, SOX18, SOX5, SPP1, SPRING1, SRRM2, STARD10, STAT3, STK36, STX1B, SUPT5H, SYTL2, TAF1C, TAF4B, TAOK2, TAP1, TEAD2, TENT5A, TM2D2, TMEM164, TNFRSF19,
TNS3, TPBG, TRIM41, TRIM50, TSC1, TSPYL4, TXLNGY, UBR4, UGT2B4, UNKL, USF1, VAMP1, WASH5P, WDR59, WDR6, WDR62, WDR90, ZBTB38, ZBTB40, ZCCHC2, ZDHHC16, ZFC3H1, ZFTRAF1, ZNF114, ZNF839

Study: GSE109463
